Organism: Homo sapiens
Source: Harmonizome dataset Tahoe Therapeutics Tahoe 100M Perturbation Atlas
Set type: drug perturbation
Association: gene-drug perturbation associations by differential expression of gene following drug perturbation
Measurement: gene expression by RNA-seq

Increased expression (100):
SRCIN1, FTH1, VMP1, ERBB2, NRIP1, SERPINA3, RPS6KA3, TRIO, DOCK5, ITGA2, GAPDH, GPRC5A, TSC22D2, DUSP16, ACSL3, ANKRD36C, PDLIM5, CREB5, OSMR, ST3GAL1, GSK3B, UBE2H, LIMCH1, EXT1, FNDC3A,
ABCC3, PIP4K2B, SEMA3C, MYO1B, NFKBIA, RNF19A, EPAS1, CDH15, CEMIP2, INSR, SLC7A2, SMYD3, NTN4, APP, PABPC1, NEDD4L, SET, CEMIP, FNDC3B, TMEM165, SRRM2, YAP1, LHFPL2, ATXN1, POTEF,
PIK3R3, AHR, THSD4, NCOA6, CD55, ASPH, ADARB1, ITGA3, ADNP, GLCCI1, SMAD3, NIBAN2, PHLDB2, TBC1D8, MYH9, STRN3, TNFAIP8, S100A8, RARRES1, NEDD9, SYTL2, DYNLRB1, VAV3, DHRS3, KTN1,
ATP2B1, P4HB, MUC6, ERO1A, S100A9, TOM1L1, ANXA2, B4GALT1, ELL2, AKAP13, YWHAZ, AREG, ARID5B, MYOF, PTPN12, ELF3, LMO7, USP53, EGFR, SGMS1, ERRFI1, BDKRB2, CDC42BPA, TC2N, STOM

Decreased expression (100):
- RPL23 (ribosomal protein L23)
- HSPA5 (heat shock protein family A (Hsp70) member 5)
- ZMYND8 (zinc finger MYND-type containing 8)
- HNRNPA2B1 (heterogeneous nuclear ribonucleoprotein A2/B1)
- PTMA (prothymosin alpha)
- RPL19 (ribosomal protein L19)
- SHANK2 (SH3 and multiple ankyrin repeat domains 2)
- INTS6 (integrator complex subunit 6)
- CDK12 (cyclin dependent kinase 12)
- TRPC4AP (transient receptor potential cation channel subfamily C member 4 associated protein)
- NCOA3 (nuclear receptor coactivator 3)
- DNAH14 (dynein axonemal heavy chain 14)
- PPP6R3 (protein phosphatase 6 regulatory subunit 3)
- GMDS (GDP-mannose 4,6-dehydratase)
- GRB10 (growth factor receptor bound protein 10)
- LUC7L3 (LUC7 like 3 pre-mRNA splicing factor)
- CLTC (clathrin heavy chain)
- NDRG1 (N-myc downstream regulated 1)
- LASP1 (LIM and SH3 protein 1)
- CEP250 (centrosomal protein 250)
- PBX1 (PBX homeobox 1)
- TMSB4X (thymosin beta 4 X-linked)
- ARID4B (AT-rich interaction domain 4B)
- RPS24 (ribosomal protein S24)
- KDM3A (lysine demethylase 3A)
- TMEM123 (transmembrane protein 123)
- NAALADL2 (N-acetylated alpha-linked acidic dipeptidase like 2)
- RRBP1 (ribosome binding protein 1)
- HNRNPU (heterogeneous nuclear ribonucleoprotein U)
- TPT1 (tumor protein, translationally-controlled 1)
- DENND1A (DENN domain containing 1A)
- STAU1 (staufen double-stranded RNA binding protein 1)
- FBXL20 (F-box and leucine rich repeat protein 20)
- TRPS1 (transcriptional repressor GATA binding 1)
- PSMD3 (proteasome 26S subunit, non-ATPase 3)
- HNRNPC (heterogeneous nuclear ribonucleoprotein C)
- RPL37A (ribosomal protein L37a)
- POLD3 (DNA polymerase delta 3, accessory subunit)
- CANX (calnexin)
- AEBP2 (AE binding protein 2)
- NIPBL (NIPBL cohesin loading factor)
- MARCHF6 (membrane associated ring-CH-type finger 6)
- LARGE1 (LARGE xylosyl- and glucuronyltransferase 1)
- TFRC (transferrin receptor)
- ITPR1 (inositol 1,4,5-trisphosphate receptor type 1)
- DDX3X (DEAD-box helicase 3 X-linked)
- SMG1 (SMG1 nonsense mediated mRNA decay associated PI3K related kinase)
- EZH2 (enhancer of zeste 2 polycomb repressive complex 2 subunit)
- TBL1XR1 (TBL1X/Y related 1)
- PIK3C2A (phosphatidylinositol-4-phosphate 3-kinase catalytic subunit type 2 alpha)
- PARP1 (poly(ADP-ribose) polymerase 1)
- IFI6 (interferon alpha inducible protein 6)
- APPBP2 (amyloid beta precursor protein binding protein 2)
- PLSCR2 (phospholipid scramblase 2)
- RERE (arginine-glutamic acid dipeptide repeats)
- IGFBP5 (insulin like growth factor binding protein 5)
- UBAP2 (ubiquitin associated protein 2)
- MLLT6 (MLLT6, PHD finger containing)
- KIF16B (kinesin family member 16B)
- MYL12B (myosin light chain 12B)
- UQCC1 (ubiquinol-cytochrome c reductase complex assembly factor 1)
- ARL6IP1 (ARL6 interacting reticulophagy regulator 1)
- PTPRN2 (protein tyrosine phosphatase receptor type N2)
- SCFD1 (sec1 family domain containing 1)
- ARF1 (ARF GTPase 1)
- RPS3 (ribosomal protein S3)
- SAMD12 (sterile alpha motif domain containing 12)
- APOLD1 (apolipoprotein L domain containing 1)
- ACAP2 (ArfGAP with coiled-coil, ankyrin repeat and PH domains 2)
- HSP90B1 (heat shock protein 90 beta family member 1)
- PDIA5 (protein disulfide isomerase family A member 5)
- TENM2 (teneurin transmembrane protein 2)
- RPL34 (ribosomal protein L34)
- BAZ1A (bromodomain adjacent to zinc finger domain 1A)
- KDM5B (lysine demethylase 5B)
- FXR1 (FMR1 autosomal homolog 1)
- PTRH2 (peptidyl-tRNA hydrolase 2)
- STAT1 (signal transducer and activator of transcription 1)
- HNRNPH1 (heterogeneous nuclear ribonucleoprotein H1)
- ANLN (anillin, actin binding protein)
- DDX5 (DEAD-box helicase 5)
- SBF2 (SET binding factor 2)
- NRF1 (nuclear respiratory factor 1)
- MYL12A (myosin light chain 12A)
- FBXO34 (F-box protein 34)
- AGAP1 (ArfGAP with GTPase domain, ankyrin repeat and PH domain 1)
- RPL12 (ribosomal protein L12)
- STIP1 (stress induced phosphoprotein 1)
- LMAN1 (lectin, mannose binding 1)
- NAP1L1 (nucleosome assembly protein 1 like 1)
- ARIH1 (ariadne RBR E3 ubiquitin protein ligase 1)
- MIPOL1 (mirror-image polydactyly 1)
- ACSF2 (acyl-CoA synthetase family member 2)
- VCP (valosin containing protein)
- UBAP2L (ubiquitin associated protein 2 like)
- ECT2 (epithelial cell transforming 2)
- ST8SIA6 (ST8 alpha-N-acetyl-neuraminide alpha-2,8-sialyltransferase 6)
- LRPPRC (leucine rich pentatricopeptide repeat containing)
- RPL31 (ribosomal protein L31)
- TOMM20 (translocase of outer mitochondrial membrane 20)

Gene list: Cysteamine (hydrochloride)_BT-474
Cysteamine (hydrochloride) perturbation in BT-474 cell line (Tahoe Therapeutics)
